Organism: Homo sapiens
Source: CM4AI KOLF21J CRISPRi Gene Perturbation Atlas, Harmonizome

Up-regulated genes (241):
ABCB1, ABCD1, ACTG1, ACTL10, ACTL8, ADAMTS1, ADTRP, AFM, AGAP2, AGAP4, AGT, AGTR1, AHSG, AIPL1, AMBP, ANXA10, ANXA2R, APOC1, ARHGEF7, ARL3, ARMC3, ASAH2, ASB9, ASCL3, ASIC4,
ASL, ATG9B, ATOH1, ATP2B3, ATP4B, ATP5ME, BAIAP3, BARX2, BDKRB1, BIRC6, BRINP3, C1orf87, C1QTNF9, C20orf204, C2orf78, C9orf78, CA7, CAGE1, CCR7, CDH19, CDH5, CDK2AP2, CENPF, CFAP73, CFB,
CHRFAM7A, CHRM4, CHRNB2, CKS1B, CLDN23, CLPSL1, COX6A2, COXFA4L2, CPLX3, CPZ, CYGB, CYP2W1, DDC, DHPS, DMRTC1B, DSG4, DUSP14, DYNLRB2, ELMOD3, ELOVL3, ERAP2, ESM1, FAM131C, FAM177B, FAM229A,
FBXO32, FFAR4, FGF20, FIMP1, FITM1, FKBP3, FOXD4L1, GALP, GATA5, GBA3, GCNT3, GDA, GHRL, GJA9, GLIPR1, GNG7, GOLGA6A, GOLGA8O, GPAT2, GPR12, GPR149, GPR19, GPR22, HKDC1, HS3ST4,
HSD17B4, HSPA1L, HSPBAP1, HUS1B, IFNGR2, IL15, IRF5, ISLR, ISM1, ISM2, ITGA10, ITGAD, ITK, KCNE2, KCNJ5, KCNV1, KHDC1L, KLK11, KLK6, LHPP, LIX1, LMNTD1, LMOD1, LOC124904942, LRRC52,
LSM10, MAP4K1, MAPK1, MICAL1, MOB4, MOS, MPP4, MSLN, MTRFR, NBR1, NEIL3, NGEF, NLRP14, NLRP6, NLRP9, NNMT, NPHP3, NPIPB11, NPIPB8, NRN1, NTAQ1, NXNL1, OASL, OC90, OPRL1,
OR13C3, OR2A42, OR51I2, OR52E8, OR6F1, OR8D4, OSBP, OTP, PCDHB13, PDCL3, PDYN, PENK, PITX3, PROKR1, PRR22, PRR4, PRRX1, PSKH2, PTGS2, REP15, RGCC, RGS21, RIIAD1, RIMBP2, ROPN1,
RRAD, RRP1B, RSPH9, RUVBL2, SELPLG, SERPINA9, SERPINB2, SERPINH1, SETSIP, SH2D1B, SH2D4B, SHBG, SHISA8, SIX3, SLC16A6, SLC23A3, SLC35G5, SLC6A2, SLC9A2, SLCO1C1, SMAGP, SMIM11, SMIM19, SPATA46, SPDYC,
SPEM2, SPOCK2, SSH3, STYXL2, SUN3, TAB2, TBC1D22B, TBC1D3L, TBCD, TCHH, TEKT2, THPO, THSD8, TIMD4, TM4SF20, TMDD1, TMEM45B, TMEM87A, TMIGD3, TMPRSS12, TNFSF10, TNFSF15, TOR1AIP1, TRADD, TREH,
TRIM7, TTLL8, TUBA3E, TYRO3, USP50, VCAM1, WNT10B, WNT8B, ZCCHC18, ZFP3, ZFX, ZGLP1, ZMYND10, ZNF705D, ZNF705G, ZNF829

Silenced gene: U2AF1L4
